CA-43-YM01_0.01uM
Homo sapiens, Harmonizome dataset NIBR DRUG-seq U2OS MoA Box Gene Expression Profiles

Dose=0.01uM, 2-(4-Naphthalen-1-ylsulfonylpiperazin-1-yl)quinazolin-4-amine, NPY5R antagonist targeting NPY5R (Novartis, 54086076)

Link: https://pubchem.ncbi.nlm.nih.gov/compound/54086076
Set type: drug perturbation
Association: gene-drug perturbation associations by differential expression of gene following drug perturbation
Measurement: gene expression by RNA-seq

Increased expression (3):
- MYL6 (myosin light chain 6)
- RPS13 (ribosomal protein S13)
- RPS27A (ribosomal protein S27a)
